# GPRC6A

Organism: Homo sapiens
Source: Harmonizome dataset LINCS L1000 CMAP CRISPR Knockout Consensus Signatures
Set type: gene perturbation
Association: gene-gene associations by differential expression of gene A following perturbation of gene B
Measurement: gene expression by L1000 assay

Increased expression (250):
MEF2C, RTN2, TNNT1, TNNC1, TTN, ACTA1, HSPB8, MYBPC1, CKM, KLHL41, TPBG, MYL1, TBX2, NEFH, TNNC2, VWF, EEF1A2, STC2, WIF1, MET, NES, ETS2, MYL11, TNNI1, MYL2,
PLK2, AKAP12, FOSB, TPM3, GPX3, PPP1R15A, PLD3, CAV1, ADGRG2, TPM2, MYOT, TAC1, CHAC1, TENT5A, IGF2BP3, SLC7A5, ATP1A2, CSRP3, OGN, COL4A3, ENO3, DCLK1, SMPX, IFI27, OLFM1,
CDKN1A, PIEZO2, PDZD2, NR4A2, LPCAT1, OLFML2A, ABHD4, HTATIP2, MYH2, CDH5, FGF13, AKR1B1, FHL1, CAV2, CAPN6, TCTA, PBX3, HSPA1A, H2BC5, BST2, EFNB2, DMD, DLK1, SERPINB8, ADCY9,
NPTX2, FXR1, G0S2, TSPAN7, AREG, PIR, PYGM, INPP4B, SPTBN1, MYOZ2, CITED2, NFE2L1, LRRC17, MGLL, MYH8, SLC38A1, AZGP1, SLIT2, AGR2, ANXA3, MYH3, SYNPO2L, ACTC1, SIK1, FRS2,
RGS5, CEACAM6, MDK, ATP2A1, EGR1, BDNF, RYR1, SMS, MN1, DDX3X, TNNI2, AK1, RB1, PAPSS2, NRCAM, NKX2-1, CASQ2, SMC1A, ACTN2, SYT1, SLN, CCN2, CSRP2, ACOT9, DUSP1,
MNAT1, TRIP6, SOX4, MYBPC2, MYOM1, TENM3, AP1S2, RBPMS, NAV3, PTHLH, CLIC5, RAPGEF2, NEFM, CARD10, FZD2, ACKR3, HSPB6, CDV3, BMP2, PHLDA1, KRT18, ATP8A1, DKK1, XBP1, SLC3A2,
STAT6, PDLIM1, MYOZ1, SPATS2L, S100P, CADM1, CTSH, LRP4, GRB10, ABCG1, WFS1, FOXF1, HSPH1, NR4A1, POSTN, KYNU, KLF4, FLT1, LAMP3, GPC3, TNIP1, MAGED2, EIF2S3, CHMP4A, LCP1,
NCOA2, ASNS, GATA6, PHACTR2, MDM2, STK26, CNN3, SFTPD, XIC, SGCG, SEZ6L2, ARL4A, ALOX15B, OGT, PROCR, JMJD1C, RABGGTB, CTH, SEL1L3, EZR, TSC22D2, ACADL, TNNT3, FZD10, PJA1,
CFD, PLXNA2, CLSTN2, JMJD6, NME3, LUC7L3, DES, FOLR1, MKRN1, MAP3K9, SNAPC1, PIP5K1B, SYNE1, CCK, TWIST1, NMRK2, CACNA2D2, CLU, PDGFRL, HRC, EMCN, ARMCX2, GREB1, PCSK5, RHOBTB3,
PODXL, KLF2, SRC, ATF4, CTSA, PDE4DIP, NID1, IL17B, FXYD1, WDR45, INHBE, GPRC5A, VEGFC, WARS1, CACYBP, SPRY2, IGF1R, LDB2, COTL1, H1-0, HMGCS1, FLI1, RBM26, PALLD, AKAP8L

Decreased expression (250):
S100A8, S100A9, VTCN1, LTF, TXNDC9, CHI3L1, MMP7, CSTA, KRT5, PITX3, CTSK, DEFB1, CASP10, CXADR, PI3, TRIM29, S100A2, TMEM45A, S100A7, GNAS, RGS10, LYZ, CCNB1, PLAAT4, SPON1,
PRKACB, KRT1, ENO2, TLCD3A, PSME1, SLC5A6, FCGBP, COL11A1, LCN2, PDZK1IP1, KRT15, ZFP36L2, RNF130, S100A14, MT1G, CRIP1, CD2, LTB, STEAP1, TACSTD2, CP, CRIP2, MAL, BHLHE41, KRT14,
GNLY, FPR1, ITGAE, PLBD1, FAM162A, BPHL, CLEC2B, SERPINA3, PDGFRA, NUSAP1, DSP, CAMK2N1, SCD, ZW10, SPRR1B, LY6D, CLCA2, EHF, GJA1, PERP, ACAT2, B2M, DEGS1, MFAP5, RLIG1,
SORL1, ARHGDIB, PLPPR1, COPS7A, H2AZ2, CHI3L2, CDC42, TNFAIP3, CD9, RPS5, NNMT, DNAJC12, SCN3A, F12, S100A4, RDH11, LAPTM5, SERPINA1, SERPINE2, IL1RN, CD3D, SERPINB4, MT1X, DYRK4, CKS2,
MT1H, KRT6B, GTPBP8, APOC2, EIF4A3, EVI2A, STMN4, HOPX, TCN1, AQP9, PCCB, ATP6V0E2, MYCL, MT1E, LEPR, EYA2, GALNT3, TIMM9, ASRGL1, HLA-DQA1, SPARC, TYRP1, CFB, KLK8, MREG,
MGAT4A, SCNN1A, NXT1, PPA1, CPVL, NPRL2, SYNE3, C3, CENPE, CX3CR1, PLSCR4, HLA-DMB, POLB, GPM6B, CYTL1, CDC14B, MARCKS, HS2ST1, PFDN5, UGT2B28, PRKD3, COMMD8, FOLH1B, IPO13, APMAP,
CD300A, DDX11, PRR7, UNC50, CIAO3, EIF3K, PLK1, KLK11, SYNDIG1, OLFM4, DPYD, COX7A2L, CST6, FCN1, MUC1, TWF1, TMEM230, SNRPB, DEFA4, MT1F, KRT6A, MT1HL1, FGFR1, PDCD4, SPON2,
CLMN, TUBB2A, GSTA4, C1RL, NDUFA9, SPTSSA, MCUB, CTNNAL1, PXDC1, NMU, S100A12, SLC44A4, ORC4, MACIR, IDH2, MMD, LIMS1, GARS1, FASTKD5, F3, KLRB1, MOXD1, COG2, LZTS3, TMEM165,
C1orf174, KRT10, ADD3, SUGCT, S100B, MXRA5, APOC1, EMX2, HMMR, LST1, RNF144A, TNFSF10, IFT46, AK4, STARD7, LPAR6, ADGRG1, MRPL39, PTTG1, FABP7, DHCR24, SHROOM2, HINT1, NSL1, SPINK5,
APLP2, KRT2, SREBF1, SC5D, FYB1, GFAP, GOLPH3L, ECI2, VBP1, NKG7, DEPP1, TPST1, BCL11B, RAB25, CRYBG1, HOXD1, PSMB9, SOSTDC1, CXCL14, FCER1G, IRF6, LORICRIN, VCAN, RTP4, POLE2

Link: https://ncbi.nlm.nih.gov/gene/222545
